nifurtimox-6608
Homo sapiens, Harmonizome dataset CMAP Signatures of Differentially Expressed Genes for Small Molecules

Set type: small molecule perturbation
Association: gene-small molecule associations by differential expression of gene following small molecule perturbation
Measurement: gene expression by microarray

Increased expression (99):
- PACC1 (proton activated chloride channel 1)
- NPRL2 (NPR2 like, GATOR1 complex subunit)
- BTG2 (BTG anti-proliferation factor 2)
- TCF3 (transcription factor 3)
- ASAP3 (ArfGAP with SH3 domain, ankyrin repeat and PH domain 3)
- CYP2C9 (cytochrome P450 family 2 subfamily C member 9)
- MUC5B (mucin 5B, oligomeric mucus/gel-forming)
- PRPH (peripherin)
- PDGFRA (platelet derived growth factor receptor alpha)
- AIM2 (absent in melanoma 2)
- ZNF518A (zinc finger protein 518A)
- ADH6 (alcohol dehydrogenase 6 (class V))
- BLTP1 (bridge-like lipid transfer protein family member 1)
- FBXO31 (F-box protein 31)
- PTPN18 (protein tyrosine phosphatase non-receptor type 18)
- IL1R2 (interleukin 1 receptor type 2)
- NPY (neuropeptide Y)
- OR1D2 (olfactory receptor family 1 subfamily D member 2)
- HTR2A (5-hydroxytryptamine receptor 2A)
- PRKCA (protein kinase C alpha)
- RGS5 (regulator of G protein signaling 5)
- PLAC4 (placenta associated 4)
- LOC202181
- PRR5L (proline rich 5 like)
- TNN (tenascin N)
- FLVCR2 (FLVCR choline and putative heme transporter 2)
- CEACAM1 (CEA cell adhesion molecule 1)
- CST4 (cystatin S)
- MAG (myelin associated glycoprotein)
- CEBPA (CCAAT enhancer binding protein alpha)
- CD7 (CD7 molecule)
- FLT1 (fms related receptor tyrosine kinase 1)
- NPHS2 (NPHS2 stomatin family member, podocin)
- PMCHL1 (pro-melanin concentrating hormone like 1 (pseudogene))
- RNGTT (RNA guanylyltransferase and 5'-phosphatase)
- BET1L (Bet1 golgi vesicular membrane trafficking protein like)
- SPRED2 (sprouty related EVH1 domain containing 2)
- HLA-DOB (major histocompatibility complex, class II, DO beta)
- KALRN (kalirin RhoGEF kinase)
- DICER1 (dicer 1, ribonuclease III)
- STS (steroid sulfatase)
- BTF3P11 (basic transcription factor 3 pseudogene 11)
- STK38 (serine/threonine kinase 38)
- ATP1A3 (ATPase Na+/K+ transporting subunit alpha 3)
- PIK3R3 (phosphoinositide-3-kinase regulatory subunit 3)
- UTP14A (UTP14A small subunit processome component)
- MEP1B (meprin A subunit beta)
- CNKSR2 (connector enhancer of kinase suppressor of Ras 2)
- KDM6B (lysine demethylase 6B)
- PCDHA9 (protocadherin alpha 9)
- TENT5C (terminal nucleotidyltransferase 5C)
- COL4A6 (collagen type IV alpha 6 chain)
- NR4A2 (nuclear receptor subfamily 4 group A member 2)
- NRF1 (nuclear respiratory factor 1)
- NEBL (nebulette)
- HSF1 (heat shock transcription factor 1)
- XAF1 (XIAP associated factor 1)
- STAB2 (stabilin 2)
- PKNOX1 (PBX/knotted 1 homeobox 1)
- SOS2 (SOS Ras/Rho guanine nucleotide exchange factor 2)
- H2BC14 (H2B clustered histone 14)
- REEP2 (receptor accessory protein 2)
- RNASEH2B (ribonuclease H2 subunit B)
- NPR1 (natriuretic peptide receptor 1)
- ITGB8 (integrin subunit beta 8)
- ZNF236 (zinc finger protein 236)
- HMG20B (high mobility group 20B)
- PCDHA5 (protocadherin alpha 5)
- ZNF407 (zinc finger protein 407)
- MAP3K8 (mitogen-activated protein kinase kinase kinase 8)
- TAAR3P (trace amine associated receptor 3, pseudogene)
- ITIH2 (inter-alpha-trypsin inhibitor heavy chain 2)
- C1orf54 (chromosome 1 open reading frame 54)
- ATXN2L (ataxin 2 like)
- TRIO (trio Rho guanine nucleotide exchange factor)
- DSG3 (desmoglein 3)
- IL17RB (interleukin 17 receptor B)
- A1CF (APOBEC1 complementation factor)
- SMCP (sperm mitochondria associated cysteine rich protein)
- YBX2 (Y-box binding protein 2)
- INPP4A (inositol polyphosphate-4-phosphatase type I A)
- TBX5 (T-box transcription factor 5)
- VIPR2 (vasoactive intestinal peptide receptor 2)
- AKR1C2 (aldo-keto reductase family 1 member C2)
- DDX3X (DEAD-box helicase 3 X-linked)
- SERHL2 (serine hydrolase like 2)
- PTPN21 (protein tyrosine phosphatase non-receptor type 21)
- SMC1A (structural maintenance of chromosomes 1A)
- XDH (xanthine dehydrogenase)
- PTGDS (prostaglandin D2 synthase)
- DHODH (dihydroorotate dehydrogenase (quinone))
- VAPB (VAMP associated protein B and C)
- TMOD1 (tropomodulin 1)
- LYVE1 (lymphatic vessel endothelial hyaluronan receptor 1)
- SLC4A5 (solute carrier family 4 member 5)
- EPHA7 (EPH receptor A7)
- CD6 (CD6 molecule)
- PBOV1 (prostate and breast cancer overexpressed 1)
- CPN2 (carboxypeptidase N subunit 2)

Decreased expression (98):
EMSY, XYLT2, CD79B, DBF4B, SCN10A, RPP25, POLL, ARRB2, AKR1B1, LAMC3, KRT8P12, TIMM50, INO80D, RPGRIP1L, LRP5L, SAYSD1, GSTCD, SLC35C1, TOLLIP, TMEM212, MRPL44, MB, RWDD2A, RNF39, PC,
CWF19L1, TRAPPC14, ELP6, MOSPD3, CPPED1, FBRS, ANGPTL4, TRPV6, APOLD1, STARD3, ZC3H12A, PDZD2, ERAL1, DDX31, PAIP2B, CAPN15, LYRM9, ZNF276, FAM53B, ME3, XPNPEP3, ARHGEF16, MT1HL1, ZNF528, FNTB,
SNAPC2, TPCN1, DMTN, CNNM4, HYI, FAM86C1P, VNN1, GPRIN2, ANKFY1, ZFHX3, DNAH17, DEF6, YIPF1, TUBA3C, CYP2R1, NFKBIL1, TRIM62, ARHGDIB, LHPP, BAHD1, EVPL, PITPNM1, ACAD10, YOD1, ONECUT2,
CYP26B1, OSR2, FAAP24, RUNX1-IT1, THRAP3, CUZD1, ZNF510, NAG18, TAB1, CAPN5, H2AC15, LYPD3, SRD5A3, ARMCX4, CHMP1A, ELOA2, PDZK1, ALS2CL, EGLN2, TUT1, TRIM21, FBXW7, PLEKHB1
